Organism: Homo sapiens
Source: Harmonizome dataset CMAP Signatures of Differentially Expressed Genes for Small Molecules
Set type: small molecule perturbation
Association: gene-small molecule associations by differential expression of gene following small molecule perturbation
Measurement: gene expression by microarray

Increased expression (97):
ADGRA2, AMPH, ARID5A, ARNT, ARVCF, ATAT1, ATP10B, BMPR1B, C14orf93, CADM1, CADM3, CAMK2B, CASZ1, CCDC40, CCNK, CD3D, CFAP410, CILP, CKMT2, CLCN7, CLEC4A, COL16A1, COX6A2, CSF1, CUL3,
CYP4F2, DEFA5, DNAJA4, DNMT3A, DST, DZIP1, ESRRG, F2RL2, FGB, FLJ22184, GABRR2, GGA2, GPR135, HRG, IL36G, JAG1, JUN, KCNC3, KCNG1, KLHL22, KLHL24, KRT38, LAMA4, LMX1B, LOC157562,
LPP, MAP3K13, MAPK11, MAU2, MED18, MINDY1, MR1, MUC5AC, NEBL, NFKB2, NKTR, NR6A1, NTM, NUP54, OBSL1, ONECUT2, OR1G1, PDCD6, PDE4C, PKP4, PLEKHG3, PQBP1, PTCH2, PTGDS, RIBC2,
RPL23AP53, RRH, SH3BP2, SLC24A1, SLC9A3, SRPX2, SRRT, STAG3L1, SUGP1, SULF1, SZRD1, TAPBP, TAS2R1, THOC5, TLE1, TMPO, VCL, ZC3H11A, ZIM2, ZNF345, ZNF749, ZSWIM1

Decreased expression (99):
- ABHD17B (abhydrolase domain containing 17B, depalmitoylase)
- AFF4 (ALF transcription elongation factor 4)
- ANKFY1 (ankyrin repeat and FYVE domain containing 1)
- ARMCX2 (armadillo repeat containing X-linked 2)
- ASPSCR1 (ASPSCR1 tether for SLC2A4, UBX domain containing)
- BACH2 (BACH transcriptional regulator 2)
- BAHCC1 (BAH domain and coiled-coil containing 1)
- BCL2L2 (BCL2 like 2)
- BRIP1 (BRCA1 interacting DNA helicase 1)
- C1S (complement C1s)
- CABYR (calcium binding tyrosine phosphorylation regulated)
- CBY1 (chibby 1, beta catenin antagonist)
- CCN2 (cellular communication network factor 2)
- CISH (cytokine inducible SH2 containing protein)
- CLCF1 (cardiotrophin like cytokine factor 1)
- CLDN1 (claudin 1)
- CLEC2B (C-type lectin domain family 2 member B)
- CRMP1 (collapsin response mediator protein 1)
- CRYBB2P1 (crystallin beta B2 pseudogene 1)
- CTDP1 (CTD phosphatase 1)
- CYB5R4 (cytochrome b5 reductase 4)
- CYP20A1 (cytochrome P450 family 20 subfamily A member 1)
- CYP39A1 (cytochrome P450 family 39 subfamily A member 1)
- CYP7B1 (cytochrome P450 family 7 subfamily B member 1)
- DNAAF2 (dynein axonemal assembly factor 2)
- ELSPBP1 (epididymal sperm binding protein 1)
- ENTPD5 (ectonucleoside triphosphate diphosphohydrolase 5)
- EXOC5 (exocyst complex component 5)
- FANCF (FA complementation group F)
- FBXO22 (F-box protein 22)
- FGF23 (fibroblast growth factor 23)
- FZD3 (frizzled class receptor 3)
- GABBR1 (gamma-aminobutyric acid type B receptor subunit 1)
- GBX2 (gastrulation brain homeobox 2)
- GNG7 (G protein subunit gamma 7)
- GRAMD2B (GRAM domain containing 2B)
- GRPR (gastrin releasing peptide receptor)
- H1-0 (H1.0 linker histone)
- H3C1 (H3 clustered histone 1)
- HOXC13 (homeobox C13)
- HOXC5 (homeobox C5)
- HP1BP3 (heterochromatin protein 1 binding protein 3)
- IFT70A (intraflagellar transport 70A)
- ITIH2 (inter-alpha-trypsin inhibitor heavy chain 2)
- KCNJ2 (potassium inwardly rectifying channel subfamily J member 2)
- KIAA0319L (KIAA0319 like)
- KIF14 (kinesin family member 14)
- KIF20A (kinesin family member 20A)
- LIPG (lipase G, endothelial type)
- LMTK1 (lemur tail kinase 1)
- MAGEA5P (MAGE family member A5, pseudogene)
- MAP3K7CL (MAP3K7 C-terminal like)
- MBTPS2 (membrane bound transcription factor peptidase, site 2)
- MPP1 (MAGUK p55 scaffold protein 1)
- MRM1 (mitochondrial rRNA methyltransferase 1)
- MTNAP1 (mitochondrial nucleoid associated protein 1)
- NFKBIL1 (NFKB inhibitor like 1)
- NPR3 (natriuretic peptide receptor 3)
- ODF2 (outer dense fiber of sperm tails 2)
- OSMR (oncostatin M receptor)
- OTULINL (OTU deubiquitinase with linear linkage specificity like)
- PAQR3 (progestin and adipoQ receptor family member 3)
- PARN (poly(A)-specific ribonuclease)
- PDK1 (pyruvate dehydrogenase kinase 1)
- PIMREG (PICALM interacting mitotic regulator)
- PLEKHA6 (pleckstrin homology domain containing A6)
- PLEKHO1 (pleckstrin homology domain containing O1)
- PLK1 (polo like kinase 1)
- PLXNB3 (plexin B3)
- POLL (DNA polymerase lambda)
- PRB3 (proline rich protein BstNI subfamily 3)
- PROX1 (prospero homeobox 1)
- PTGS2 (prostaglandin-endoperoxide synthase 2)
- PTPRS (protein tyrosine phosphatase receptor type S)
- PTPRU (protein tyrosine phosphatase receptor type U)
- PWAR5 (Prader Willi/Angelman region RNA 5)
- R3HCC1L (R3H domain and coiled-coil containing 1 like)
- RBM42 (RNA binding motif protein 42)
- RNF122 (ring finger protein 122)
- SENP7 (SUMO specific peptidase 7)
- SERPINB2 (serpin family B member 2)
- SH3TC2 (SH3 domain and tetratricopeptide repeats 2)
- SLC3A1 (solute carrier family 3 member 1)
- SMPD2 (sphingomyelin phosphodiesterase 2)
- SPC25 (SPC25 component of NDC80 kinetochore complex)
- SSBP3 (single stranded DNA binding protein 3)
- TAF4B (TATA-box binding protein associated factor 4b)
- TAGLN (transgelin)
- TIMM10B (translocase of inner mitochondrial membrane 10B)
- TINAGL1 (tubulointerstitial nephritis antigen like 1)
- TMBIM1 (transmembrane BAX inhibitor motif containing 1)
- TNFSF12 (TNF superfamily member 12)
- TWSG1 (twisted gastrulation BMP signaling modulator 1)
- VPS50 (VPS50 subunit of EARP/GARPII complex)
- YIPF5 (Yip1 domain family member 5)
- ZFHX3 (zinc finger homeobox 3)
- ZNF165 (zinc finger protein 165)
- ZNF711 (ZFX family zinc finger ZNF711)
- ZW10 (zw10 kinetochore protein)

Gene list: PNU-0230031-4288
